CPC014 MCF7 6H-bl-009-10.0
Homo sapiens, Enrichr library LINCS L1000 Chem Pert

Set type: genes differentially expressed after treatment with a drug or compound
Resource: https://clue.io/

Up-regulated or higher (62):
CRELD2, RAC2, CLOCK, P2RY13, CAPN10, PTK2B, SORBS3, PRCP, FDFT1, NPRL3, ADAM17, ADCYAP1, GTF2H3, DR1, ARRB2, PKP3, PMS2P1, KHDRBS3, DNAAF2, COPZ1, BIRC2, WSB1, CCND2, CCNA2, ETV2,
HSD17B10, KIRREL1, EI24, HESX1, CSF3R, CACNA1G, CCNF, PDE4A, COA1, NFX1, ODAD2, SPACA9, PROS1, EBP, BTN3A2, TRIM13, GRM4, SLC19A4P, BOP1, ABCA1, CCT6A, OXCT1, CLEC4A, CBLL1, ACAA2,
IGHM, ALG12, HK1, CCDC59, INE1, TLCD3A, DBP, SYNE2, SMNDC1, HTRA2, C11orf71, SOS2

Down-regulated or lower (36):
AKR1B1, ANO10, ARL1, ATXN2L, BSPRY, CCDC33, CDK18, COL4A3, COPB2, CPOX, CREBL2, CRYGC, CTNNA1, DDX28, DENND1A, EED, EPS8L2, ESRRA, FKBP4, HEBP1, HLF, HLTF, HSPH1, KAZALD1, KLHL21,
NALF2, NOL7, NOP14-AS1, OPLAH, PPID, PTPN13, SATB1, TALDO1, TANC2, TBX19, TIMM9
